Organism: Homo sapiens
Source: Enrichr library LINCS L1000 Chem Pert
Set type: genes differentially expressed after treatment with a drug or compound
Resource: https://clue.io/

Up-regulated or higher (35):
ADRB2, AKAP7, ALDH2, ANXA5, AOC1, APOB, BLNK, CCL20, CDK2AP1, CLU, COL6A2, COL6A3, COMP, CYFIP2, ELN, FHL1, FKBP1B, FOLR1, IGFBP2, IGL, LEF1, LPCAT1, MAGED1, MGP, P4HA2,
PBLD, PCOLCE2, PLBD1, POSTN, PTGDS, RUBCNL, SERPINA1, SH3YL1, SPINK1, STEAP1

Down-regulated or lower (45):
ADM, AQP3, ATP1B1, BAMBI, C1orf116, C1QB, CDKN1B, DDIT4, DNAJB1, DUSP4, EFNA1, EGFR, FOSL1, FOXO1, GADD45A, GCLM, HEXIM1, HEY1, HMOX1, HSPA6, IER3, IER5, INHBB, JUNB, KLF5,
KRT15, KRT17, KRT6A, KRT6B, KRT7, MAFF, MAP7, MCL1, MYC, NFKBIA, RND3, SFN, SIK1, SLPI, SPEN, TACSTD2, TIPARP, TM4SF1, UTP14A, WEE1

Set: LJP005 BT20 3H-CGP-60474-1.11
